CPC001 VCAP 24H-hispidin-10.0
Homo sapiens, Enrichr library LINCS L1000 Chem Pert

Set type: genes differentially expressed after treatment with a drug or compound
Resource: https://clue.io/

Up-regulated or higher (21):
- CCDC25 (coiled-coil domain containing 25)
- CIB2 (calcium and integrin binding family member 2)
- DTNB (dystrobrevin beta)
- ESRRA (estrogen related receptor alpha)
- PLP1 (proteolipid protein 1)
- PLS3 (plastin 3)
- PLXNA1 (plexin A1)
- POLR3F (RNA polymerase III subunit F)
- RFPL2 (ret finger protein like 2)
- RGS5 (regulator of G protein signaling 5)
- RPL18 (ribosomal protein L18)
- SIKE1 (suppressor of IKBKE 1)
- SLC22A1 (solute carrier family 22 member 1)
- SLC30A10 (solute carrier family 30 member 10)
- SLC3A2 (solute carrier family 3 member 2)
- SNAPC3 (small nuclear RNA activating complex polypeptide 3)
- SOD2 (superoxide dismutase 2)
- SPINK2 (serine peptidase inhibitor Kazal type 2)
- SPPL2B (signal peptide peptidase like 2B)
- SSTR3 (somatostatin receptor 3)
- STK10 (serine/threonine kinase 10)

Down-regulated or lower (7):
ATP2B1, CAD, CCZ1, CRTAP, ESR1, IGHM, SPDL1
